AT-7519
Homo sapiens, Enrichr library LINCS L1000 Chem Pert Consensus Sigs

Set type: genes differentially expressed after treatment with a drug or compound
Resource: https://maayanlab.cloud/sigcom-lincs/#/Download

Up-regulated or higher (245):
A2M, ABCB1, ACAT1, ACTN1, ADAMDEC1, ADAMTS1, ADD3, ADGRA3, ADH1B, AK4, ALB, ALDH5A1, AMBP, AMPD2, ANXA11, ANXA3, APLP1, APLP2, APMAP, APOA2, AR, AREG, ARHGDIB, ARPC1B, ARPP19,
ATF3, ATP5F1B, ATP6AP1, ATP6V0B, BCAP31, BCAT1, BECN1, BPI, BTG3, BUD23, C3, CAMP, CAV1, CAVIN1, CCL19, CCL2, CCL20, CCN1, CCND1, CD48, CD52, CD59, CD74, CD9, CDH1,
CEACAM8, CES1, CETN2, CHI3L1, CKB, CLCA4, CLDN1, CLNS1A, CMTM6, COASY, COG7, COL4A5, COL4A6, COL6A1, COL6A2, CPA4, CPB1, CPE, CRELD1, CRISP3, CSDE1, CSTA, CTSG, CTSZ, CTTN,
CXADR, CXCL1, CXCL10, CXCL8, CYB5A, CYFIP1, CYP2J2, DDOST, DDX21, DDX42, DEFA4, DHCR24, DKC1, DPT, DSG2, DSP, ECHDC2, EFHC1, EFNB2, EGFL6, EGR1, EIF5A, ENO2, ENPP2, ENPP4,
EPCAM, EPHX1, EREG, ESR1, EXT2, FAM171A1, FASTKD5, FGFR3, FLNA, FOLR1, FOS, FOSB, FOSL1, GABRP, GGCX, GLB1L2, GLIPR1, GNAI2, GPC1, GPNMB, GPX3, GUCY1A1, GUK1, HACD3, HLA-B,
HLA-DQA1, HLA-F, IDO1, IDS, IER3, IFITM2, IFITM3, IGFBP2, IGFBP3, IGLL1, IL7R, IRF6, ITIH2, KCNH2, KLF6, KRT5, L1CAM, LAMC1, LAPTM4B, LCN2, LDOC1, LGALS3BP, LIG1, LRIG1, LRPAP1,
LTA4H, LTB, LTF, LYN, MBP, MECOM, MMP10, MMP8, MMP9, MUC16, MYOF, NBL1, NIP7, NME1, NOLC1, NPDC1, NUCB1, OAT, OGFOD3, OLFM4, ORM1, P4HA1, P4HA2, P4HTM, PAICS,
PAPSS1, PARK7, PDIA3, PDLIM7, PDZK1, PERP, PFKM, PGAM1, PLOD1, PPIB, PPL, PRG2, PRR7, PRTN3, QDPR, RAB11FIP1, RAB25, RBP1, REEP5, RHOA, RIPK4, RNPEP, RPIA, RPL10, S100A2,
S100A9, SCG2, SCG5, SCGB2A1, SCP2, SDC2, SDF4, SELENBP1, SELENOP, SELENOW, SERPINA5, SERPINA7, SERPINE2, SEZ6L2, SLC39A6, SLC5A6, SLPI, SNRPA1, SOX17, SPAG1, SPINT1, SST, ST14, TACSTD2, TAP2,
TARBP1, TCIRG1, TGFA, THBS1, TMED10, TMED9, TMEM109, TMEM231, TMEM45A, TNFAIP3, TNFRSF12A, TOMM34, TPD52, TRAP1, TSPAN6, TUBA1A, VAMP3, VTCN1, XPNPEP1, YME1L1

Down-regulated or lower (246):
EPS8, GPSM2, RALBP1, SLC7A11, IRF7, KEAP1, ZC3H4, ZNF586, APOLD1, RPS27L, CDKN1B, RAB8A, EIF1AY, BCAS1, FZD7, PATZ1, JADE2, NUP50, TBL1XR1, INHBB, SPP1, CEMIP, GATM, GSTA4, NLK,
IRF2, DDIT4, CHIC2, OSBPL8, HOXC6, HMOX1, FOXO3, HEPH, LARP4, DNAJB1, MBNL2, ARHGEF3, GRAMD1B, PIM2, MKNK2, PLCXD1, HBP1, LACTB2, PLIN2, KCNJ16, INSIG1, KDM3A, CRTC3, AGR2, RASSF2,
PGM3, ZBED5, VCAN, ASF1A, OXLD1, CRNKL1, HOPX, JARID2, CCNG2, PSMD11, MED13, CX3CR1, RAB29, BASP1, PSMG2, DBI, SMC4, ADNP, SGK1, SNX11, GPX2, SYNRG, KLHDC2, APPBP2, NCOA1,
SYT17, LSM8, AOPEP, ARFIP2, HSPA2, TGIF1, IMP3, GOLPH3L, SCAND1, NOTCH2NLA, LIPT1, NOL12, NRN1, TSC22D3, PTPN2, MARCKSL1, ABHD4, SLC33A1, EIF5, SAP30, CEBPA, RGS2, PLAAT3, BTG1, LRP4,
FAM13B, TBP, CBX5, CRK, CBR3, SH3BP4, VPS26A, CDK7, TRAPPC3, CSTF2T, ARL4A, TMEM41B, ARID4A, TFPI, PLAAT4, PFDN4, TRIM68, GLRX, PCM1, ZFAND6, SMAP1, TIMM9, ORAI3, OAS1, CD55,
MID1IP1, CDK19, DDX17, CST2, NDUFV2, GAS1, NDC80, ADGRG2, CHD9, PLN, RNF13, KDM5D, GSPT2, OSBPL3, TEFM, MAT2A, HOXC10, CHMP7, PIK3C2A, SUZ12, SUV39H1, F13A1, AFF1, STX7, RNMT,
RAB22A, SLC7A8, TBL1X, IRS2, GRK5, PPP2R3C, CDC25B, PPFIBP2, IGFBP5, DACT1, ZNHIT3, FOXO4, SLC38A1, HERPUD1, SIRT1, USP21, HSPA8, TAB2, TRIM22, TMT1A, CDKN3, TOB2, TNFRSF1A, RRAS2, METTL18,
RMI1, TOX3, MRPL12, GOLPH3, UXT, SLC24A3, ZHX2, FEM1B, ASS1, DCPH1, ARHGAP5, ELMO1, CNOT4, IMPA2, GCH1, AMIGO2, CHST2, RPS4Y1, OPN3, QKI, ATMIN, TXLNA, FRAT1, CRYBG1, HOXB7,
SNAI2, BGN, ISG20, CST4, IGBP1, SPOCK1, CST1, FRAT2, ZNF302, TSPAN8, BTG2, SLC30A1, PDE4D, FGF13, TRPS1, UST, CDYL, DKK1, MGAT2, PPP3CA, RIN2, HMGCS1, NMI, S100P, POLG2,
C2CD5, POLD4, MID1, MAF, BCL2L13, SOX4, SLC38A2, SERPINB9, PHF20, ATP2A3, SLC2A10, XBP1, PNRC1, AVL9, TCF12, PCNA, SLC7A7, PGF, MAFB, LXN, VAMP4
